# GSK126

Organism: Homo sapiens
Source: PTMsigDB
Category: sites that change under a drug in P100 assays

Proteins with sites that go up (68):
- ABI1 (abl interactor 1): S183 up
- AHNAK2 (AHNAK nucleoprotein 2): S593 up
- AKAP12 (A-kinase anchoring protein 12): S514 up
- ARHGAP29 (Rho GTPase activating protein 29): S98 up
- ARHGEF17 (Rho guanine nucleotide exchange factor 17): S546 up
- ATXN2 (ataxin 2): S784 up
- BACC1 (BPTF associated chromatin complex component 1): S110 up
- BCAS3 (BCAS3 microtubule associated cell migration factor): S480 up
- BYSL (bystin like): S98 up
- C8orf33 (chromosome 8 open reading frame 33): T19 up
- CARHSP1 (calcium regulated heat stable protein 1): S30 up
- CDC37 (cell division cycle 37, HSP90 cochaperone): S13 up
- CDC42EP4 (CDC42 effector protein 4): S105 up
- CDK10 (cyclin dependent kinase 10): T196 up
- CEP350 (centrosomal protein 350): S1648 up
- CFDP1 (chromatin remodeling protein CFDP1): S250 up
- CNOT12 (CCR4-NOT transcription complex subunit 12): S672 up
- CRTC3 (CREB regulated transcription coactivator 3): S62 up
- CTR9 (CTR9 component of Paf1/RNA polymerase II complex): S970 up
- CWC22 (CWC22 spliceosome associated protein): S829 up
- DLG5 (discs large MAGUK scaffold protein 5): S1021 up
- EEF2 (eukaryotic translation elongation factor 2): T57 up
- EMD (emerin): S171 up
- GAPVD1 (GTPase activating protein and VPS9 domains 1): S466 up
- GLI2 (GLI family zinc finger 2): S970 up
- GORASP2 (golgi reassembly stacking protein 2): T222 up
- HACD3 (3-hydroxyacyl-CoA dehydratase 3): S114 up
- HNRNPAB (heterogeneous nuclear ribonucleoprotein A/B): S255 up
- IWS1 (interacts with SUPT6H, CTD assembly factor 1): S720 up
- KIF5B (kinesin family member 5B): S933 up
- KPNA1 (karyopherin subunit alpha 1): S18 up
- LARP1 (La ribonucleoprotein 1, translational regulator): S548 up
- LDB1 (LIM domain binding 1): S302 up
- LENG1 (leukocyte receptor cluster member 1): S59 up
- LIMA1 (LIM domain and actin binding 1): T57 up; S374 up
- LMNB1 (lamin B1): S23 up; S393 up
- LUZP1 (leucine zipper protein 1): S745 up
- MAP1B (microtubule associated protein 1B): T1949 up
- MARK3 (microtubule affinity regulating kinase 3): S419 up
- MCM2 (minichromosome maintenance complex component 2): S13 up
- MDC1 (mediator of DNA damage checkpoint 1): S168 up
- NCOA3 (nuclear receptor coactivator 3): S857 up
- NPM1 (nucleophosmin 1): T199 up
- PAFAH1B2 (platelet activating factor acetylhydrolase 1b catalytic subunit 2): S64 up
- PCM1 (pericentriolar material 1): S93 up
- PHLDB1 (pleckstrin homology like domain family B member 1): S419 up
- PIGK (phosphatidylinositol glycan anchor biosynthesis class K): S142 up
- PIMREG (PICALM interacting mitotic regulator): S129 up
- PPP1R12A (protein phosphatase 1 regulatory subunit 12A): T696 up
- PRKD2 (protein kinase D2): S197 up
- PRP4K (pre-mRNA processing factor kinase PRP4K): Y849 up
- RAP1GAP2 (RAP1 GTPase activating protein 2): S507 up
- RBM10 (RNA binding motif protein 10): S89 up
- RBM15B (RNA binding motif protein 15B): S562 up
- RGPD3 (RANBP2 like and GRIP domain containing 3): T1475 up
- RPS6 (ribosomal protein S6): S236 up
- RSL1D1 (ribosomal L1 domain containing 1): S361 up
- SENP6 (SUMO specific peptidase 6): S221 up
- SIPA1L1 (signal induced proliferation associated 1 like 1): S1127 up
- SRRM1 (serine and arginine repetitive matrix 1): S874 up
- TK1 (thymidine kinase 1): S13 up
- TOM1L2 (target of myb1 like 2 membrane trafficking protein): S479 up
- TOP2B (DNA topoisomerase II beta): S1581 up
- TRIM28 (tripartite motif containing 28): S473 up
- UMPS (uridine monophosphate synthetase): S214 up
- YTHDC1 (YTH N6-methyladenosine RNA binding protein C1): S424 up
- ZC3H18 (zinc finger CCCH-type containing 18): S868 up
- ZNF638 (zinc finger protein 638): S605 up

Proteins with sites that go down (85):
- ABCC1 (ATP binding cassette subfamily C member 1 (ABCC1 blood group)): S930 down
- AHSG (alpha 2-HS glycoprotein): S138 down
- ALS2 (alsin Rho guanine nucleotide exchange factor ALS2): S1335 down
- API5 (apoptosis inhibitor 5): S464 down
- BRWD1 (bromodomain and WD repeat domain containing 1): S1475 down
- CCDC8 (coiled-coil domain containing 8 subunit of 3M complex): S142 down
- CDC25C (cell division cycle 25C): T48 down
- CDC42BPB (CDC42 binding protein kinase beta): S1690 down
- CDYL (chromodomain Y like): S149 down
- CEP170 (centrosomal protein 170): S446 down; S1198 down
- CFL2 (cofilin 2): S3 down
- CHAF1A (chromatin assembly factor 1 subunit A): S772 down
- CSNK2B (casein kinase 2 beta): S209 down
- CTNND1 (catenin delta 1): S320 down
- CTPS1 (CTP synthase 1): S562 down
- DBNL (drebrin like): S269 down
- DCAF1 (DDB1 and CUL4 associated factor 1): S1000 down
- DDX23 (DEAD-box helicase 23): S109 down
- DPYSL3 (dihydropyrimidinase like 3): T509 down
- EDC3 (enhancer of mRNA decapping 3): S131 down
- EIF3A (eukaryotic translation initiation factor 3 subunit A): S584 down
- EIF3J (eukaryotic translation initiation factor 3 subunit J): S11 down
- EIF4ENIF1 (eukaryotic translation initiation factor 4E nuclear import factor 1): S951 down; S670 down
- FAM117A (family with sequence similarity 117 member A): S29 down
- FOXK2 (forkhead box K2): S398 down
- GOLGA2 (golgin A2): S37 down
- GTF2I (general transcription factor IIi): S668 down
- H1-10 (H1.10 linker histone): S31 down
- HIRIP3 (HIRA interacting protein 3): S530 down
- HSP90AB1 (heat shock protein 90 alpha family class B member 1): S255 down
- HUWE1 (HECT, UBA and WWE domain containing E3 ubiquitin protein ligase 1): S3555 down
- IRF2BPL (interferon regulatory factor 2 binding protein like): S659 down
- LAD1 (ladinin 1): S272 down
- LMNA (lamin A/C): S22 down
- MAP4 (microtubule associated protein 4): S1010 down
- MARCKSL1 (MARCKS like 1): S36 down
- MATR3 (matrin 3): S598 down
- MED19 (mediator complex subunit 19): S226 down
- MISP (mitotic spindle positioning): S394 down
- MKI67 (marker of proliferation Ki-67): S357 down
- MLF2 (myeloid leukemia factor 2): S238 down
- MTMR14 (myotubularin related protein 14): S530 down
- NKAP (NFKB activating protein): S9 down
- NSD3 (nuclear receptor binding SET domain protein 3): S585 down
- NUMB (NUMB endocytic adaptor protein): S276 down
- NUMBL (NUMB like endocytic adaptor protein): S305 down
- P12763: S320 down
- PDHA1 (pyruvate dehydrogenase E1 subunit alpha 1): S293 down
- PDS5B (PDS5 cohesin associated factor B): T1301 down
- PGAM1 (phosphoglycerate mutase 1): S118 down
- PHC3 (polyhomeotic homolog 3): S842 down
- PHF13 (PHD finger protein 13): S127 down
- PHF6 (PHD finger protein 6): S155 down
- PKP3 (plakophilin 3): S95 down
- PPIG (peptidylprolyl isomerase G): S687 down
- PPP2R5C (protein phosphatase 2 regulatory subunit B'gamma): S497 down
- PTDSS1 (phosphatidylserine synthase 1): S442 down
- PXN (paxillin): S303 down
- RABGAP1 (RAB GTPase activating protein 1): S42 down
- RANBP10 (RAN binding protein 10): S386 down
- RBM26 (RNA binding motif protein 26): S127 down
- RBM27 (RNA binding motif protein 27): S120 down
- RELL1 (RELT like 1): S244 down
- RFC1 (replication factor C subunit 1): T506 down
- RNF168 (ring finger protein 168): S470 down
- RPS6KA3 (ribosomal protein S6 kinase A3): S227 down
- RPS6KA6 (ribosomal protein S6 kinase A6): S232 down
- RSF1 (remodeling and spacing factor 1): S570 down
- SASH1 (SAM and SH3 domain containing 1): S407 down
- SDE2 (spliceosome associated SDE2): S278 down
- SETD2 (SET domain containing 2, histone lysine methyltransferase): T2056 down; S532 down
- SF3B1 (splicing factor 3b subunit 1): T313 down
- SH3RF3 (SH3 domain containing ring finger 3): S381 down
- SHROOM2 (shroom family member 2): S974 down
- SLBP (stem-loop histone mRNA binding protein): S7 down
- SPTBN1 (spectrin beta, non-erythrocytic 1): S2102 down
- SRGAP3 (SLIT-ROBO Rho GTPase activating protein 3): S874 down
- STIM1 (stromal interaction molecule 1): S618 down
- TCOF1 (treacle ribosome biogenesis factor 1): S1350 down
- TICRR (TOPBP1 interacting checkpoint and replication regulator): S865 down
- UBTF (upstream binding transcription factor): S389 down
- ULK1 (unc-51 like autophagy activating kinase 1): S544 down
- VIM (vimentin): S459 down
- WDR43 (WD repeat domain 43): S77 down
- ZFC3H1 (zinc finger C3H1-type containing): S949 down

Proteins with sites that go both ways (10):
- OSBPL3 (oxysterol binding protein like 3): S410 down; S16 up
- BCLAF1 (BCL2 associated transcription factor 1): S268 up; S496 down
- AHNAK (AHNAK nucleoprotein): S4903 down; T5824 up
- SRRM2 (serine/arginine repetitive matrix 2): S1694 up; S1857 up; T2289 up; S876 down; S2702 up
- PUM1 (pumilio RNA binding family member 1): S709 down; S209 up
- MICAL3 (microtubule associated monooxygenase, calponin and LIM domain containing 3): S1649 down; S1221 up
- IRS2 (insulin receptor substrate 2): S915 up; S306 down
- MBD3 (methyl-CpG binding domain protein 3): S85 down; S56 up
- PLEC (plectin): S4386 up; S4626 down
- EHBP1L1 (EH domain binding protein 1 like 1): S1273 up; T454 down
